Set: Genes Up-Regulated In HD Fibroblasts Treated With ZFP-C Vs Control GSE127820
Species: Homo sapiens
Database: Enrichr library HDSigDB Human 2021
Study: GSE127820
Set type: gene signatures collected for Huntington's disease research
Resource: https://www.hdinhd.org/

Genes (750):
ABHD16A, ABI1, ABRAXAS2, ACAA1, ACBD5, ACKR3, ACOT4, ACOT8, ACP2, ACTC1, ACVRL1, ADA, ADAM10, ADAM12, ADAM17, ADAM21, ADCY7, ADM2, ADPRS, ADRA2A, AGA, AHCYL2, AIDA, AK4, AK4P3,
AKAP7, ALDH1A3, ALDOC, ALG14, AMACR, AMDHD2, ANAPC13, ANGPTL1, ANKMY2, ANKRD28, ANTXR1, ANXA2R, ANXA4, AP5S1, APBA3, APOBEC3B, APOBEC3D, APOBEC3F, APOBEC3G, APOBEC3H, APOC3, APOL1, APOL2, APOL3, APOL4,
APOL6, APPBP2, ARF6, ARHGAP27, ARID4B, ARMCX1, ARMCX6, ARRDC3, ARSK, ASAH1, ASAP3, ASB7, ASCC1, ASPHD2, ATAD1, ATF4, ATG4A, ATG4C, ATP2B4, ATP6AP1L, ATXN1, AZI2, B2M, B3GALT4, BABAM2,
BATF2, BBC3, BBX, BCAT1, BCL2L13, BLZF1, BMF, BNIP3, BNIP3L, BOLA1, BORCS7, BRAF, BRAP, BST2, BTG1, C1GALT1C1, C1R, CABLES1, CALCOCO2, CAMK2D, CASP1, CASP7, CASP8, CAV1, CCDC90B,
CCN2, CCNG2, CCRL2, CD109, CD40, CD46, CDC26, CDC42EP3, CDH13, CDKN1A, CDYL, CEACAM1, CEACAM21, CEACAM5, CEACAM6, CEACAM7, CEBPB, CEP57L1, CEP97, CES2, CFB, CFL2, CFLAR, CHCHD4, CHCHD6,
CHRAC1, CHSY1, CKB, CLDN23, CLDND1, CLPB, CLPP, CLU, CMPK2, CNEP1R1, CNOT8, CNP, CNPY4, COG5, COL4A1, COMTD1, COX15, CPT2, CREB3, CREB5, CREBRF, CREBZF, CRTAP, CRYAB, CSNK1G3,
CSRP3, CTBP2, CTBS, CTNNBL1, CTSG, CTSS, CTXN3, CXCL1, CXCL10, CXCL11, CXCL2, CXCL3, CYB561D2, CYB5D2, CYP24A1, DAGLB, DARS1, DCUN1D1, DCUN1D2, DCUN1D4, DDIT4, DDX59, DDX60, DEDD, DELE1,
DFFA, DFFB, DGLUCY, DHPS, DHRS7, DHX40, DHX58, DLGAP1, DNAJC10, DNAJC17, DPP4, DPYD, DPYSL2, DPYSL3, DUSP1, DUSP18, DYNLT1, DYNLT5, DZIP3, EDN1, EFEMP1, EHHADH, EIF1, EIF2AK2, EIF4E2,
ELF2, EMC10, EMP1, ENPP2, EPGN, ERICH1, ERICH2, ERP29, ETV2, EXD2, EXOSC4, FAM124A, FAM162A, FAM180A, FAM76A, FASTKD1, FAXDC2, FBXO6, FCHO2, FCHSD1, FDPS, FEM1C, FEZ2, FGF5, FHIT,
FHL2, FILIP1L, FIS1, FKBP1B, FKBP4, FKBPL, FLT3LG, FMR1, FOXF1, FOXO3, FOXQ1, FST, GABARAPL1, GABARAPL3, GADD45A, GADD45B, GAL3ST4, GALNT15, GATA6, GBP1, GBP2, GBP3, GBP5, GCA, GCH1,
GDF15, GEMIN8, GINS3, GIT2, GLB1, GLRX, GLUD1, GLUD2, GMPR2, GNB4, GNB5, GNPNAT1, GPBP1, GPBP1L1, GPCPD1, GPRC5A, GREM2, GRK5, GRTP1, GTF2IRD2, GTF2IRD2B, GTPBP8, H1-10, H2AC18, H2AC19,
H3-3A, H3-5, HBP1, HCFC1R1, HDAC6, HDX, HEBP1, HEPH, HERPUD2, HES1, HEXA, HEXIM2, HIGD2A, HIGD2B, HK2, HMGA2, HMGN5, HMOX1, HRH1, HRH2, HSDL2, HSPA1A, HSPA1B, HSPB2, HTRA2,
ID1, ID3, ID4, IDH1, IDO1, IER5L, IFI35, IFIH1, IFIT2, IFITM1, IFITM2, IFITM3, IFNA1, IFNA10, IFNA13, IFNA14, IFNA16, IFNA17, IFNA2, IFNA21, IFNA4, IFNA5, IFNA6, IFNA7, IFNA8,
IFNB1, IFT70A, IFT70B, IL15RA, IL18BP, IL1R1, IL20RB, IL22RA1, IL33, INTS9, IRAK3, IRF1, IRF2, IRF2BP2, IRF9, ISCA1, ISG20, ITFG2, ITGA6, ITM2A, ITM2B, JADE2, JAG1, JAK2, JDP2,
KANK1, KAT2B, KBTBD2, KBTBD7, KBTBD8, KCNJ12, KCNJ15, KCNJ18, KDM3A, KIAA0408, KIAA1191, KIF13A, KLF10, KLF11, KLF3, KLF4, KLF6, KRT16, KRT33A, KRTAP1-1, KRTAP1-3, KRTAP1-4, KRTAP1-5, KRTCAP2, LAMP2,
LGALS3BP, LGALS8, LGALS9, LGALS9B, LGALS9C, LHFPL2, LIMK2, LIN7B, LIPA, LMCD1, LMO2, LOX, LRP11, LRRC55, LRRC75B, LY6K, LY96, LZTR1, MAP3K7CL, MAX, MCUB, METTL27, MICA, MICB, MICOS13,
MNDA, MOV10, MR1, MRPL24, MRPL33, MRPL34, MRPL42, MT-ND1, MTMR11, MTRF1, MVB12A, MX1, MX2, MXD3, MXI1, MYD88, MYL6B, MZF1, NAA38, NBEA, NCKAP5, NCOA3, NCOA7, NDC1, NDRG1,
NDRG3, NDUFA3, NFATC2, NFATC2IP, NFE2L2, NIPAL2, NIPSNAP1, NIPSNAP3A, NIPSNAP3B, NKX3-1, NMI, NOS1, NOTCH2, NPC2, NRDE2, NREP, NRSN2, NT5C2, NT5C3A, NTHL1, NUB1, NUDCD1, NUP160, NUPR1, OGFR,
OGT, OSBPL1A, OSR2, P4HA3, PACSIN3, PAFAH2, PAMR1, PAPOLA, PAPPA, PAQR7, PARP3, PARP4, PARP9, PAX9, PCGF5, PCK2, PCMTD1, PCOLCE2, PCYOX1, PDCD1LG2, PDCD4, PDE4B, PDK1, PDPN, PDZRN3,
PENK, PGF, PGK1, PHF11, PHF23, PHLDA1, PI4K2B, PIK3C2A, PIK3IP1, PITPNM3, PKIG, PLA2G1B, PLEKHF1, PLPP1, PLSCR1, PLSCR4, PLTP, PMAIP1, PMP22, PNISR, PNPLA6, PNPT1, PODXL, POLK, POSTN,
PPIG, PPM1A, PPM1N, PPP1R15A, PPP1R21, PPP1R3C, PPP2R2A, PPT1, PRAF2, PRKAB1, PRKACB, PRMT7, PROCR, PROK2, PRORP, PRPS1, PRR5, PRSS23, PSAP, PSG1, PSG3, PSG4, PSG6, PSG7, PSG8,
PSG9, PSMB8, PSMB9, PSMD10, PSME1, PTER, PTGFR, PTGIR, PTGR2, PTGS1, PXK, PXYLP1, PYCARD, PYHIN1, RAB10, RAB23, RAB24, RAB29, RABAC1, RABL3, RALGPS2, RBCK1, RBM43, RBMS1, RCAN1,
REEP5, RHBDD1, RIMKLB, RIPK4, RMP64, RNASET2, RND3, RNF13, RNF130, RNF213, ROBO3, RPGR, RPP30, RPS6KA5, RRAGC, RRAS2, RRN3, RRN3P2, RSAD2, RSRP1, RTP4, RUFY3, RUSC1, SAC3D1, SAMD9L,
SAMHD1, SASH1, SAT1, SCAMP1, SEC14L4, SECTM1, SEMA3B, SEPTIN6, SERPINB6, SERPINB9, SERPINF1, SERTAD3, SGCA, SGCG, SGK1, SGSM3, SH2D4A, SH3BGRL, SH3KBP1, SHISA5, SHOX2, SHROOM3, SIAE, SIGIRR, SKI,
SLC15A3, SLC16A3, SLC16A4, SLC18B1, SLC25A36, SLC25A37, SLC35A5, SLC38A2, SLC39A6, SLC50A1, SLFN5, SMAD6, SMAD7, SMARCAD1, SMARCAL1, SMCHD1, SMIM14, SMS, SNX3, SNX6, SOCS2, SOST, SP100, SP110, SPAG9,
SPPL3, SPRY2, SQOR, SSBP2, SSPN, STARD5, STAU1, STC2, STEAP3, STING1, STK3, STK38L, STOM, STX17, STYK1, SULF1, SUPT3H, SWT1, SYCE3, SYNGR2, SYNJ2BP, SYNPO2, SYTL3, TAF8, TAMALIN,
TAP1, TARBP2, TBCEL, TBX3, TCAIM, TCEA3, TCEANC2, TCN2, TENT2, TFPT, TGFBI, TGFBR3, TGIF1, THBS2, THEMIS2, THOC6, TIA1, TLCD1, TLR3, TM2D2, TM2D3, TM4SF1, TMED9, TMEM106A, TMEM109,
TMEM140, TMEM147, TMEM219, TMEM50A, TMEM87A, TMX1, TNFAIP3, TNFRSF14, TNFSF10, TOE1, TOR2A, TPRA1, TRA2A, TRAFD1, TRANK1, TRAPPC2, TRAPPC3, TRIB3, TRIM14, TRIM21, TRIM23, TRIM25, TRIM38, TRIM69, TRIO,
TRMT10A, TSACC, TSC22D3, TTC33, TTC39B, TTLL3, TYMP, UBA7, UBL7, UBR2, UBXN2A, UBXN8, UFD1, UNC93B1, USP28, USP33, VAMP5, VEZF1, VIPAS39, WARS1, WASF1, WASHC3, WBP2, WDR48, WRNIP1,
WSB1, XAF1, XRN1, XRRA1, YIPF4, YME1L1, YPEL3, ZBTB34, ZBTB38, ZBTB40, ZCWPW2, ZFAS1, ZFP14, ZFP36L2, ZFP90, ZFYVE1, ZMAT5, ZNF235, ZNF274, ZNF436, ZNF569, ZNF607, ZNF691, ZRANB3, ZSCAN18
